Organism: Homo sapiens
Source: Enrichr library RummaGEO DrugPerturbations 2025
Set type: genes differentially expressed after treatment with a drug or compound
Resource: https://rummageo.com/

Up-regulated or higher (884):
KIF5C, TSGA10, FAM187B, CSGALNACT1, PHETA2, SLC35D1, DAO, RGSL1, LGI3, FGF4, AKR1C1, NWD2, MAN2A1, TG, MYO1A, ADCY8, MIER3, TGFA, BAZ1A, BAIAP2, TMEM192, IRS2, SLC22A4, EDEM1, KDSR,
ETV3, NAMPT, CREBRF, IL17RB, OPRD1, DGKE, TULP1, NWD1, SOX1, KLF5, USP17L15, GSTCD, SLCO5A1, RUMY3, ZBTB21, SCML1, SDC1, KLLN, SGMS2, NR4A3, HAS3, PPY, RFX3, SLC26A8, GATA2,
FLG, NABP1, ICAM1, ELOVL7, PRPF18, ABCB10, HCFC1, HES6, MRTO4, DRC5, CGGBP1, TFCP2L1, ZSWIM6, C7orf57, MYBL1, SNTB2, GALNT3, LFNG, LBHD2, LONRF2, RIMS2, NTN1, UBE3B, IL12RB2, N4BP2L1,
EPAS1, PMAIP1, YIPF7, OCLN, PPP1R18, FOXF2, XPC, ZNF367, GPRIN1, H1-4, ADCYAP1R1, EPS8, VWA3A, EN2, H3C7, STOML1, PLA2G10, KCTD1, SLC35G2, FAM43A, SELPLG, FMNL3, EBF3, SLC25A18, IL6R,
ARHGEF26, HELZ, KCNC4, SYNJ1, EPHA2, PHLPP2, FZD9, CHST15, CDK5R1, SGPP1, MASTL, ATRIP, CTSV, SPSB1, MED12L, CTSW, MPC1L, ANKRD13B, SYCE1L, TXNDC16, OSR2, FOXD2, FOXC1, RORB, SDE2,
NOTCH1, IL17D, ATL2, CAMK2N1, SLC9A1, RGS16, RECQL, FDXR, CHCHD7, NPPC, NHLH1, IRF4, TAF3, CCNE2, C2CD4A, GRM4, RAET1G, KITLG, HERC5, MDGA1, DLK2, CABLES1, SOX21, KPTN, NAT8,
FGFR3, FOSL2, SLC35G6, ACTL6B, SMOX, RUMY4, MAP3K21, NUTM2B, ZNF296, RHBDD3, FAM117A, NR5A1, SIX1, L3MBTL3, CD247, RUNX3, SERINC5, ZNF597, HLA-DMB, CR2, PPP4R4, GALNT15, HDAC4, SOX11, BPIFC,
AJAP1, KLF10, TTC21A, EPHA4, RABL2B, C2orf42, IFI6, DNAI3, RAD9B, HYOU1, LRRC56, TIGD3, HOXB7, FAXC, LRRN1, ADRA2A, SOX2, DNAAF1, TESK1, PDZD8, KCNJ10, TTC39B, LIN28B, POLR1D, FOXR1,
MICAL1, ZBTB11, GOLGA7B, ATXN1L, BHLHE23, TRAF3, CCDC88C, SETD1B, POLR2A, FBXL20, CYP7A1, KIAA0040, BCL2L2-PABPN1, KCNIP3, GIMD1, EFCC1, HS3ST3B1, AMIGO3, GIT1, KIAA1549L, EPOP, ZNF347, FAT4, EAF1, GABRB2,
PHGDH, H2BC4, MFSD2A, XRCC3, HHIPL1, FOXB2, LSR, MICB, WBP1, DIAPH1, HR, C2orf66, ZNHIT2, ZNF79, CEP120, PSMB9, GGN, CD46, ZNF425, ST6GALNAC2, ELAPOR1, PIWIL2, PRR30, NRCAM, SPRED1,
NKAIN1, ENTREP2, SPRED3, MCIDAS, UBAP1L, KCNA2, ACSM1, ADAD2, CPNE8, TPBG, ADRA2C, MOGAT1, H2AJ, CSRNP2, FBXO28, C20orf144, ITGAM, GRHL1, SLC6A12, MKX, SLC32A1, ZBTB32, KIT, TEX14, KLHL28,
GPR179, SHISA2, TCF24, RELB, KLF4, OGFRL1, SIX4, RMDN3, ITPR2, PLD6, MYH15, FGF3, IL11, FOSB, MTRR, SLC1A5, SLC6A13, PCDHA4, TTC9B, TP53I13, PPM1E, IFI27, CDH24, CCNP, MARVELD2,
CRACDL, TAC3, JCAD, CHST8, TFAP2C, CDR2, CCNL1, RGS17, ZNF423, H2BC5, PTCH1, FIMP1, EFR3B, OR6B2, HAP1, CARD9, RFLNB, ATOSA, DUSP4, CEBPA, TBC1D2, RUMY2, MED13, NXF1, FOXA2,
SLC30A1, PRR18, NCLN, ADAM15, HOXD11, ZC3HAV1, ANKRD44, FLCN, SLC4A11, NFKBIE, ARAP2, PIH1D2, ZFP36, PML, NRIP3, ITPR1, PTCH2, SPHK1, ATOH7, ZNF646, DNAJC3, LIMD2, PRG2, OR2K2, EFHB,
PIGW, LONRF3, LEMD3, POLH, H2BC26, BAHD1, CDC14A, CNIH3, INO80B, GLS2, TNFRSF10A, KBTBD8, SHISA6, TLL2, SEC14L2, CEP164, BACE1, PANX3, MYB, SCN4B, SLC5A6, WHAMM, CRY1, CHD6, GRK4,
TLX1, FZD5, SLC8A2, H2AC11, KCTD13, CD27, NOCT, TSHZ1, CHRM4, MEX3B, PGBD5, YTHDF3, MCOLN3, GCNT4, TSPAN14, CRIM1, WHRN, CCNYL1, B4GALT6, HCAR3, ABCC11, FAM163A, VASH2, GABRB3, VDAC2,
CEP170B, ATP6V0B, RGCC, H2AC19, NALF1, GALR2, ENDOD1, TNFRSF10B, CHST11, TAPT1, LBHD1, PTPN14, NEK8, CSTF3, SPRED2, SLC5A2, FHDC1, PLEK, EVPLL, PRDM13, MCOLN1, MERTK, STXBP4, TLE1, SLC2A13,
FBXL6, PCK2, FGFR4, ITGB2, ASB5, SLC9A2, SLFN5, INCA1, H3C13, SEPTIN4, CLCF1, GPATCH2L, GAD1, NOPCHAP1, GGTA1, KCNH3, INO80D, LTB4R, MYO10, SALL1, PKLR, CFAP119, UST, KCNA3, CABP1,
POU3F1, CFAP43, ELOVL4, TMEM243, LRTOMT, FBXL18, FOSL1, DLL1, BNC2, SERPINE3, DOK2, H2BC15, RHEBL1, EPB41L4B, LHX1, GNMT, TNFRSF10C, WNT3, CHRFAM7A, ABCC4, RASL11A, VASN, GFPT2, ACOXL, AP4S1,
CIDEC, TSHZ3, MYT1, SATB2, LASP1, RGMA, GCH1, PTDSS1, ITGB8, CTSB, FAM171B, CYP1B1, TDRD7, ANKHD1-EIF4EBP3, DNAH12, CHAMP1, PRTG, IGDCC3, PXDC1, GOLGA6L10, CHRD, SNAI1, SYVN1, PRDM5, UBASH3B,
DMGDH, JSRP1, CNNM2, MGAT4A, PHETA1, RBP5, NTN4, INPP1, INSYN1, SUV39H2, MCOLN2, TMEM59, QRICH2, TEX15, EGR2, PATE1, ICOSLG, ENTR1, FAM107B, PSME2, SOWAHC, ERO1B, BZW1, CELSR3, SELENOF,
NUTM2E, LEAP2, EPB41L5, H3-7, BMAL1, HS3ST6, TBX1, C17orf67, HEPACAM2, EPHB6, LETM2, LBX2, PDK4, USP49, IRF1, PDE5A, TAPBPL, NPR1, ALDH1A3, LIME1, OLIG1, COLEC12, TSSK3, NKPD1, PDE10A,
BCL6, PCSK6, TAFA2, DNAH10, MAFF, HIP1R, ZNF821, UXS1, MYBPC2, NKX1-2, ZBTB8A, KCTD8, YES1, FAM131B, ATP8B2, MED26, OVOL1, BMP6, FAM91A1, SLC41A2, TRIM71, NANOS1, EPHA5, VSIG10, CPEB1,
PHLDA2, PTPN22, MICOS10-NBL1, RTN4R, ZNF446, DDX5, PMEPA1, NKX6-1, ACE, ITPKB, TCERG1L, NETO2, PLPPR1, INSYN2A, GJD3, TLCD1, OTULINL, WNT9A, PLK3, ACHE, RASGEF1B, ZNF536, H2AC25, VWCE, HS3ST3A1,
FBXW7, KDM5B, TACC1, PBLD, PTBP3, PTBP1, POU4F1, LOC102724023, SHBG, APAF1, ZDHHC23, BMP8B, PCDH10, PLCD1, CFB, TLE3, SYN2, PRPS2, CFAP99, SESN2, RASGRF2, PANK2, PNKD, PLEKHO2, BSDC1,
TRHDE, RASD1, FOXL1, SFXN5, STAB1, HCAR2, BARX1, CCNG2, HEXIM1, ACVR1C, AKAP17A, TRIM36, HS6ST3, H2AC4, KCNQ4, TMC4, PCSK5, TNFRSF21, GSX2, ACLY, DRAXIN, EZH2, THEM5, EGR3, CYLD,
PITPNC1, SLC5A3, HMX1, TGIF1, TMEM202, FA2H, FLRT2, ATXN7, SHE, RETREG3, KLRG2, TMEM253, BMP8A, NTF3, RUNX1, MSX1, TNFRSF10D, ADGRF3, BOLA1, H2BC12, GPR32, ZAR1L, GSC2, E2F7, LRATD1,
OVOL2, ZNF394, BRI3BP, NKX2-4, GDNF, NOXO1, MMD2, MAFB, WDR46, MXD4, SEC14L3, DNAI4, SRFBP1, TENT5C, KCNH4, TNXB, PSMB11, ACSS1, PPM1D, DDX56, HLA-E, CYS1, RND1, POU3F2, CABYR,
ATP13A4, PATL2, ANKRD23, RNF152, ZDHHC14, ZDHHC9, ABTB3, KLF1, C10orf143, GNL1, ZNF217, CCNO, SSTR2, RCC2, RUMY1, ATAD5, ITGA6, LMX1B, ZCCHC12, TDRD10, ZFTA, AKAP12, FGFR1, ZKSCAN5, PGR,
RUNX2, EYA4, CATSPERG, OTUD7A, JCHAIN, CCDC40, ORMDL2, RELL2, MEFV, TGFB3, SLC16A6, ZYG11A, H4C15, GNG4, GRM8, WNK3, FOXF1, RHBDL3, PSMC3IP, MYCL, CFAP90, HPX, CFAP157, GINS4, ACVR2A,
VDR, TCF7, SYNE3, ZC3H12A, MFAP3L, TP53I11, MAPK8IP2, CDNF, ATG12, TAFA3, EGFL7, TMEM158, CRLF1, TMEM217, MGAM2, FASN, FURIN, SPAM1, KCNG3, CCNL2, FAM120C, WTIP, RET, CCDC3, TGM6,
IRF3, KLKB1, ARL6IP1, RGS20, ADCY10, LINC02798, PELI2, PAQR9, DSEL, GBX2, PTPN5, GSTM3, ENPP1, THRB, NDNF, ARC, STIM1, CELSR2, FAM229A, TDRD6, TFPI2, GNAL, TMEM171, IGSF22, MYO5B,
FAM184A, PARP10, NHLH2, CMPK2, DHRS11, B3GNT5, NR0B1, KCNK4, PRDM15, NUDT19, SDCBP2, TET3, E2F3, HNRNPC, RGMB, NPBWR1, SLC9A5, ZSCAN10, FOXQ1, CA8, SFTPC, CHCT1, BEND3, GADD45B, BATF3,
SPTBN2, EPB41L2, VSX2, CDYL2, CYP26B1, MTCL1, BNIP5, CCDC62, VAV3, MN1, SOCS4, PPM1L, BICDL1, DLL4, ESYT1, MOB3B, HELT, ACER2, SPECC1, PTX4, H2BK1, THPO, SIK3, HECA, FAM76B,
CRTAC1, AOC2, CHST2, LACC1, ASIC2, SOWAHA, KCNJ9, KDM7A, BEAN1, HCN3, AP5M1, HS3ST4, HVCN1, INSM1, SLC39A6, KLHL29, SLC37A1, PTPRG, TEX10, VSTM2B, HSPH1, ALKAL2, NFE2L3, ATF3, KLF7,
SLC43A2, SGTB, GPR161, PKD2L1, CHSY3, ADAMTS3, SLC25A25, WNT1, SALL3

Down-regulated or lower (567):
MGAT4C KCNJ11 GTF3C3 LIMS2 PFKL KIF7 MRGPRF SMYD2 AFAP1L1 CPLANE2 CRIP2 INF2 NAV2 ORAI3 FMNL3 DNAH11 PLP2 CAPZB TCEA3 ABAT ANKRD63 ADPRHL1 PHLDB1 NUF2 ERBB2
MRPL16 SMIM10 C14orf180 PXMP4 ORC3 TCHP NSUN4 KRT10 CCDC120 RAD23A PFKM RALGAPA2 PAFAH1B1 YIF1B SKIC8 PRSS8 DET1 ELP6 FAM168A SH3PXD2A MED9 GTF3A ZNF358 DOCK2 IMPACT
PAK4 MRPS34 BCO2 DOK7 TRIP6 GCNT2 LRFN1 TUBB PARP1 MAPKBP1 RBBP9 SPNS1 GNG5 SRRD COG2 JPT2 IFT38 PPP5C SLC28A3 STAT6 FGF18 DYNC2LI1 HAND2 CEP192 SYDE1
PCCA TMLHE HNRNPDL MYBBP1A CAND2 ZBED8 CPSF6 TNS1 POPDC2 RPUSD3 CARD8 QKI PRKCSH EDF1 HOOK1 PLEKHA6 RP9 NLE1 ANXA6 XRCC1 DMAC1 TMEM214 PLCXD1 LMOD1 MYLK3
GVQW3 LRRC10 ARHGEF10L MYOCD KLHDC9 ZNF385A FITM1 VAPB MMAB SCAP BRINP2 MYH6 LRRC4B SRSF3 FRMD5 RXRG GREB1 CDK5RAP2 TCERG1 PTPRE PEX10 SHC2 UQCC2 SLC46A3 DDX1
NEBL ZNF444 TAMM41 DCAF1 B4GALT4 ZNF638 ZNF839 LDB3 CHCHD6 NINJ2 SLC2A11 TRPC4AP BBS2 ZNF787 NUMA1 SLC39A3 PBX1 RASSF4 CPPED1 ROGDI ASB13 RTL8A YLPM1 ENOSF1 ACACB
NDRG3 LNX1 HMGN1 SLC25A12 CUL9 MCC APEH FRA10AC1 MBTPS2 TMEM71 CGNL1 DPH7 ASB8 HEMK2 ATF4 HIF3A PRMT2 PARP2 ARAF FPGT DTWD2 AFG3L2 MKKS PSMD5 LSM2
FSD2 SLC25A4 UFSP2 NAV1 MSL3B ABHD10 PRRC1 DPH6 ACTC1 NCKIPSD PKIB GJA5 CSDC2 MICOS13 ERCC1 NDUFA9 OBSL1 SLC16A12 GPR22 ABRAXAS1 SMIM20 TSPAN9 PTGES2 RASL12 EXOSC2
LCN12 POGK PIGO NSUN5 MMP15 PUS3 ZNF71 MAML2 RAB3IL1 RFC3 STYXL2 SLC44A1 SH3TC2 TRIP4 SCRN2 CHML RABGAP1L NBAS JRK MANBAL POMGNT1 SH3TC1 VPS28 ARMCX5 SULT1C4
WDR18 CHRM2 DARS1 LRFN3 VPS36 ATG10 PNMA8A POLI RAB8A NUDT12 EYA1 NUDT4B ZNF414 CC2D2A TEAD2 SMARCB1 LRRN3 PCMTD2 SLC25A46 DIS3L2 PRICKLE1 ZBTB47 TRIM6-TRIM34 DLST ZZZ3
VWA7 KDM3B KISS1R ACSF3 KRI1 FBXO16 ICMT MTARC2 NBPF3 HNRNPH1 MCRS1 KLHL27 PKP2 PLCXD3 ZSCAN9 ZNF285 RASA3 LRRC49 RSAD1 ALKBH8 DENND5B ST3GAL4 THRA NAP1L2 FYCO1
TSPAN32 ZNHIT6 ZKSCAN7 TTLL4 KCTD20 USP4 SCMH1 LLGL1 MAP9 SPIN3 ENG DGLUCY MVK SAYSD1 PHF19 PDPK1 ZNF260 MSS51 PYROXD2 ZNF784 HUS1 MOCS1 LRRC14B RCSD1 ZDHHC12
HDAC1 SSBP4 PRDM16 TMEM25 B3GALT2 TMEM141 C6orf136 SMG9 CYB5A RBMS2 VPS72 WAC GATAD2B ATP11A RD3L POT1 ZNF579 IBTK AARS2 SORD SYNGR1 PLEKHA7 TRMU RPGRIP1L SRI
SSRP1 SNAPIN SNX21 FPGT-TNNI3K TAB2 FA2H B3GNT8 TMEM177 NOD1 MRPL9 MAPK1IP1L DIP2B ISOC2 COMMD2 MYRF TMEM72 HDAC8 MED16 RPH3AL SLC4A3 EPN3 ARLN RNF207 TTC8 DCAF16
OSBP2 TSEN15 THEM6 DNAJC19 PRELID2 TRAPPC5 DDX19B YEATS4 NCKAP1 KCNIP4 COA3 SLC12A7 PRPH2 MAN1C1 STUM MYPN FAM241B ZNF76 SLPI RAB3IP RBPMS HNRNPD OSBPL5 ATP5F1D KBTBD13
TNRC6A ESD SYNJ2BP KY FSIP2 ZSCAN26 ORC5 CMTM5 MAP2K7 GTF2H5 IFT172 NEURL4 EPRS1 PARP3 ERI3 C17orf113 SEPTIN5 DIPK1B DERL3 USP34 CEP295 PACSIN1 STX11 RWDD3 MIA3
RADIL POLM TRMT2B MEIS2 DNAJC18 ZNF74 GPR162 IL17RC NAA40 SLC5A1 ZMYM6 DCAF8 PRRC2A EHMT2 WDR13 HINT3 PRR36 OLFML2A TRPV3 MINDY4 RBSN TSEN2 EFNB3 FASTKD2 HDDC2
CHLSN FBXO40 DMD KAT8 MAPK8IP3 ARMCX4 SNAPC3 ZNF671 QPRT MAPKAPK3 CCDC9B SPOP HIKESHI TBX20 MVB12A TBC1D25 CCNJL RRAD USP25 SMIM44 MED7 MED12 QDPR ZNF605 VWA8
SKIC3 SNX1 THEM4 CMTR1 SPEG ENTPD5 ZMIZ2 PRPF40B CARM1 GDF2 MOCS2 ZNF133 SPCS2 PRKCZ BCKDK RBM18 DTD1 DMAP1 DENND1A SORBS2 FGF11 SPINK5 GAS6 FRY ZSCAN18
MTUS2 PEMT RENBP HNRNPR TTC38 RPS6KA4 ANXA7 AP2A2 SIGIRR SLC8A1 HTR4 CDIN1 CADPS AKR1A1 GON4L ARRB1 MIS18BP1 STX7 MYZAP RGN MYBPC3 TMEM65 C1RL OGG1 ZMYM3
NKD2 SCHIP1 IFNLR1 CTDSP1 ADH5 NECAP1 XPOT PEX7 GSTK1 CCDC71 UNC45B SLC67A1 BEND5 ICE2 CACNB2 BMP5 GEMIN7 NKX2-5 CEBPZOS MAPRE3 HEY2 RAB43 SCN2B GBE1 IRAK1BP1
CAVIN4 SAAL1 TMED1 HRH2 DRG2 RCAN2 TGFB1I1 ACOX3 RPP30 SNAP47 XDH FBXW2 AIG1 SMIM11 NFXL1 ASB2 FRMD3 MRPL19 BTN2A2 RALGPS1 ZMYM1 GPRIN3 NTHL1 ACOX2 TAB1
SFRP5 FBXL22 AFMID SMIM8 TMEM144 ZSCAN12 FGF5 ARHGAP42 ZSCAN23 TUBE1 MRPS27 NDUFS8 CADPS2 ZMAT4 TMEM179 PFAS C11orf21

Gene set: GSE181517 2 V 1 DOXORUBICIN HUMAN
Study: GSE181517
